Organism: Homo sapiens
Source: CM4AI KOLF21J CRISPRi Gene Perturbation Atlas, Harmonizome

Up-regulated genes (175):
ADAMTSL5, ADRA1B, AFG1L, AGR2, AHCYL1, ALOX5AP, ANPEP, AOC1, ARG1, ARHGAP25, ATP5PD, B4GALNT2, BCL6B, C19orf85, C1orf146, C6orf163, C9orf152, CARD18, CARD6, CASP4, CATSPERD, CBLIF, CCDC38, CCN3, CCND1,
CD5, CERKL, CES3, CFAP74, CGB3, CHRNA10, CHRNA9, CLEC17A, CLEC9A, CLPSL2, CNGB1, COX7B2, CYP27B1, CYP2D6, CYP2E1, CYP4A22, DBH, DEPP1, DIO3, DLG4, DLK1, DNASE1L2, DTNBP1, DYNC1I1, EFCC1,
EIF3CL, EXOC1L, FGF21, FHIP1A, FMO1, FMOD, FOXS1, GABRR2, GBP6, GJB1, GLDN, GNA15, GOLGA6L4, GOLGA8R, GPD1, GPR174, GPR21, GPX2, GRM6, GSDMA, GSG1, GTSF1, HAPSTR2, HEATR9, HLA-DMB,
ICAM2, IL17B, IL17C, IL31RA, IL37, IRF5, KBTBD6, KCNJ4, KCNS2, KHDC1L, KIF21B, KISS1, KLK12, KRT80, LAD1, LOC124904942, LOXL4, LPA, LPO, LRRIQ3, MAGED4, MATCAP2, MRLN, MYOM3, NAP1L3,
NKPD1, NR0B1, NRIP2, NRROS, NXF2B, OPA3, OR2A2, OR2AT4, OR4D1, OR52E4, OR52K1, OR9Q1, P2RX1, PAX3, PCDH8, PCDHAC1, PCDHB14, PCDHB8, PIEZO1, PKD2L1, PLCZ1, PRH2, PRR18, PSMA8, PTPN20,
PXT1, REELD1, RERG, RETNLB, RIMBP3C, SACK1A, SDSL, SERPINB8, SHISAL2B, SIGLEC15, SKOR1, SLC10A5, SLC17A3, SLC2A5, SLC38A10, SMIM45, SPACA4, SPATA4, SPINK4, SSC5D, TACR2, TAL1, TBC1D3I, TCEA3, TDRD10,
TGM6, THSD1, TLL1, TMEM184A, TMEM191B, TMPRSS11E, TNFAIP3, TNFRSF14, TNFSF13, TPPP2, TRIM31, TRIP10, UBA3, UMOD, UPRT, VGLL1, VIRMA, VN1R1, VSX1, WT1, YIPF7, ZBTB42, ZMYND10, ZNF534, ZNF689

Silenced gene: FHIP1B
